Organism: Homo sapiens
Source: Harmonizome dataset Tahoe Therapeutics Tahoe 100M Perturbation Atlas
Set type: drug perturbation
Association: gene-drug perturbation associations by differential expression of gene following drug perturbation
Measurement: gene expression by RNA-seq

Increased expression (100):
CDH13 TRIO VEGFA GBE1 HSPA5 COL6A3 KCNMA1 SPOCK1 FNDC3B PLOD2 CADM1 HSP90B1 NALF1 EGFR JARID2 ATXN1 ASPH SLC4A7 EXT1 BNIP3L NDRG1 COL5A1 TTC3 HIVEP2 GOLGB1
ZSWIM6 HDAC9 MACF1 UBR5 PRELID2 RBMS3 PSD3 PPP1R15A AGAP1 SQSTM1 SLC38A2 DST FNIP1 VCL RUNX1 NAV1 ZBTB20 FMNL2 ANKRD11 GFPT1 PDE10A ITGA2 IARS1 NAV2 PICALM
RABGEF1 DPYSL2 DCBLD2 PDIA5 COL7A1 FBN1 INTS6 RND3 LPP MYO10 PTPRG PTPRM SMG1 HIPK2 EFNA5 NEK10 GRB10 UBE2E2 ANXA1 HYOU1 IMMP2L CAMTA1 ZBTB38 HNRNPA2B1 LHFPL2
RERE SDC2 OSBPL8 CDK13 USP34 DOCK7 CTNNA1 MAGI2 CUX1 ANO10 BRD2 DSPP SEC31A DOCK5 LTBP1 ANO6 SUPT3H ADAMTS6 EXOC4 MTDH PTK2 RBFOX2 MMAB NPAS2 CMIP

Decreased expression (100):
- GAPDH (glyceraldehyde-3-phosphate dehydrogenase)
- FN1 (fibronectin 1)
- VIM (vimentin)
- MT2A (metallothionein 2A)
- COL1A1 (collagen type I alpha 1 chain)
- TMSB10 (thymosin beta 10)
- SERPINE1 (serpin family E member 1)
- SPARC (secreted protein acidic and cysteine rich)
- IGFBP3 (insulin like growth factor binding protein 3)
- LGALS1 (galectin 1)
- PTMA (prothymosin alpha)
- FTL (ferritin light chain)
- TM4SF1 (transmembrane 4 L six family member 1)
- COL1A2 (collagen type I alpha 2 chain)
- S100A9 (S100 calcium binding protein A9)
- HLA-B (major histocompatibility complex, class I, B)
- S100A6 (S100 calcium binding protein A6)
- RPL35A (ribosomal protein L35a)
- EIF1 (eukaryotic translation initiation factor 1)
- DPYSL3 (dihydropyrimidinase like 3)
- B2M (beta-2-microglobulin)
- STC1 (stanniocalcin 1)
- TIMP1 (TIMP metallopeptidase inhibitor 1)
- IGFBP7 (insulin like growth factor binding protein 7)
- LOC112694756 (uncharaterized LOC112694756)
- MT1X (metallothionein 1X)
- RPL23 (ribosomal protein L23)
- RPS19 (ribosomal protein S19)
- DPYD (dihydropyrimidine dehydrogenase)
- RPS6 (ribosomal protein S6)
- ANXA2 (annexin A2)
- RPL36 (ribosomal protein L36)
- RPS8 (ribosomal protein S8)
- ICAM1 (intercellular adhesion molecule 1)
- RPL19 (ribosomal protein L19)
- IFI6 (interferon alpha inducible protein 6)
- UBC (ubiquitin C)
- POSTN (periostin)
- RPLP1 (ribosomal protein lateral stalk subunit P1)
- FTH1 (ferritin heavy chain 1)
- RPL11 (ribosomal protein L11)
- LOXL2 (lysyl oxidase like 2)
- RPS21 (ribosomal protein S21)
- RPL12 (ribosomal protein L12)
- RPS13 (ribosomal protein S13)
- ANTXR2 (ANTXR cell adhesion molecule 2)
- SRGN (serglycin)
- PFN1 (profilin 1)
- RPLP2 (ribosomal protein lateral stalk subunit P2)
- RAD21 (RAD21 cohesin complex component)
- CD44 (CD44 molecule (IN blood group))
- IL6 (interleukin 6)
- IFITM3 (interferon induced transmembrane protein 3)
- TMSB4X (thymosin beta 4 X-linked)
- RPL34 (ribosomal protein L34)
- RIPK2 (receptor interacting serine/threonine kinase 2)
- TPM4 (tropomyosin 4)
- ECE1 (endothelin converting enzyme 1)
- TFPI (tissue factor pathway inhibitor)
- RPS14 (ribosomal protein S14)
- TOP2A (DNA topoisomerase II alpha)
- RPS27A (ribosomal protein S27a)
- RPL26 (ribosomal protein L26)
- LOX (lysyl oxidase)
- RPS5 (ribosomal protein S5)
- RPS25 (ribosomal protein S25)
- ISG15 (ISG15 ubiquitin like modifier)
- F3 (coagulation factor III, tissue factor)
- RPL32 (ribosomal protein L32)
- CALM1 (calmodulin 1)
- OSMR (oncostatin M receptor)
- RPS23 (ribosomal protein S23)
- TPM2 (tropomyosin 2)
- RPL28 (ribosomal protein L28)
- UQCRB (ubiquinol-cytochrome c reductase binding protein)
- YBX1 (Y-box binding protein 1)
- RPL8 (ribosomal protein L8)
- TPI1 (triosephosphate isomerase 1)
- CTSB (cathepsin B)
- CAVIN1 (caveolae associated protein 1)
- SH3BGRL3 (SH3 domain binding glutamate rich protein like 3)
- S100A10 (S100 calcium binding protein A10)
- SERF2 (small EDRK-rich factor 2)
- BSG (basigin (Ok blood group))
- RPS11 (ribosomal protein S11)
- RPS27 (ribosomal protein S27)
- HLA-A (major histocompatibility complex, class I, A)
- RPL36A (ribosomal protein L36a)
- RPS16 (ribosomal protein S16)
- RPL5 (ribosomal protein L5)
- TMEM158 (transmembrane protein 158)
- ENO1 (enolase 1)
- CD63 (CD63 molecule)
- PLAUR (plasminogen activator, urokinase receptor)
- EGR1 (early growth response 1)
- RPL17-C18orf32 (RPL17-C18orf32 readthrough)
- TNIP1 (TNFAIP3 interacting protein 1)
- CD99 (CD99 molecule (Xg blood group))
- ITGA3 (integrin subunit alpha 3)
- ITGB1 (integrin subunit beta 1)

Set: Gemfibrozil_HS-578T
Gemfibrozil perturbation in HS-578T cell line (Tahoe Therapeutics)
